Organism: Homo sapiens
Source: Enrichr library Disease Perturbations from GEO
Set type: genes differentially expressed in disease samples or models against controls
Resource: http://www.ncbi.nlm.nih.gov/geo/

Up-regulated or higher (275):
ABAT ACKR3 ACP6 ADCY4 ADGRG1 ADGRL4 AGTR1 AJAP1 ALDH1B1 ALPK2 ANKH ANKRD20A11P ANKRD36BP1 ANKRD6 APBB1IP ARNT2 ATP10D BEGAIN BORCS7 BRIP1 BTG2 C1orf53 C4BPB CABYR CACNA2D3
CACNG4 CAVIN2 CCDC3 CCDC80 CCL5 CCND2 CD70 CDA CDH10 CDH18 CDKN2A CELF2 CFI CLEC14A CLEC3B CNTN1 COL4A6 COX6A2 CPA3 CPA4 CPM CTHRC1 CTNNAL1 CTSF CTSK
CTTNBP2 CXCL14 CXCL6 DAAM1 DAW1 DHCR24 DIO3 DMKN DRC11 DSCAM DUSP2 EBI3 EFNB2 EGF EGR2 ENC1 ENPEP EPHA4 EPHA5-AS1 EPHB6 EPOP ETFRF1 EXTL1 FAM171B FAM43B
FAP FAXDC2 FBXL16 FGFR2 FHL1 FLJ22184 FLJ44896 FLVCR1-DT FMO1 FN1 FSTL5 GABBR2 GALNT18 GALNT6 GARIN5A GAS1 GAS6 GATA6 GCSH GFRA1 GJA1 GLT8D2 GPR153 GPR155 GSG1
HAPLN1 HBD HES7 HLA-DPB1 HSD17B2 ICAM2 IGF2BP1 IL17B IL27RA IRAG1 IRF5 ITGBL1 JAM2 JCHAIN KBTBD11 KCNJ8 KISS1 KLF5 KRT10-AS1 KRT16 KRT17 KRT18 L1TD1 LCE5A LINC00886
LINC01116 LINC02716 LMCD1 LOC101060091 LOC440461 LOC644450 LPCAT2 LRRC14 LRRC17 MAF MB MBOAT1 MCOLN2 MEST MFAP4 MGAM MGARP MGP MIA MID1 MMP9 MN1 MRPL42P5 MT1F MT1JP
MXRA5 MYH10 NABP1 NANOS1 NEDD9 NEUROG3 NFIB NOX4 NOXO1 NSA2 NTF3 OR2A9P OR7E47P OSR2 PCDH9 PDGFRL PGM1 PINK1 PITX2 PLA2G4C PLAAT1 PLCD3 PLPP2 PM20D2 PNPLA3
POSTN POU3F3 PRAG1 PRDM8 PREX1 PRICKLE1 PRPS1 PRPS1L1 PRSS12 PRSS23 PRSS35 PSCA PSG1 PSG11 PSG2 PSG3 PSG7 PSG8 PTGDS PTPRK QDPR RAB20 RAB40B RAMP1 RARRES1
RASIP1 RDH10 RHBDL2 RHOD RIPK3 RNASET2 RNF150 ROR1 S100A3 SAA1 SALL2 SELENOP SEMA5A SERAC1 SERPINB7 SERTAD4 SIPA1L2 SIRT4 SLC16A2 SLC25A32 SLC39A4 SNAI3-AS1 SNHG17 SPOCK1 SRSF6
ST6GALNAC5 ST7L STEEP1 SUGCT SULF2 SYCE3 TBX18 TDRD9 TENM2 TENT5B TEX2 TGM1 THEM4 TLE4 TM4SF20 TM4SF4 TMEM130 TMEM187 TMEM217 TMEM40 TMEM60 TMEM97 TMTC2 TNFSF10 TPK1
TPM3P9 TPPP3 TSTD1 TTC3P1 UNC5A VAMP8 VAV3 VIT WNT5A XAGE2 XIST XRRA1 ZDHHC8BP ZFAT ZFPM1 ZNF295-AS1 ZNF425 ZNF556 ZNF579 ZNF594 ZNF667-AS1 ZNF853 ZNRF2P1 ZSCAN10 ZSWIM7

Down-regulated or lower (325):
A2M, A4GALT, ADIRF, ADORA2B, ADRA2C, ADRB2, AFAP1L2, AIFM2, ALX1, APCDD1, APOOL, ARG2, ARHGAP6, ARID5A, ARSI, ASMT, ATF3, BARX1, BDKRB2, BNC1, BST2, C11orf96, C19orf18, C5orf46, C6orf47,
CAB39L, CABCOCO1, CADM3, CALML4, CARD9, CATSPER1, CCDC140, CCDC144BP, CD200, CD68, CFD, CHST6, CLDN23, CLEC4A, CLIC3, CLMN, CMPK2, COL15A1, COL5A3, CRIP1, CRISPLD2, CRLF1, CSF3, CSGALNACT1, CSTA,
CTH, CX3CR1, CXCL12, CXCL2, CXCL3, CXCL8, DCLRE1B, DDIT4L, DENND2A, DHFR, DIRC1, DKFZP586B0319, DOK1, DOK6, DRC10, DUSP6, DUXAP8, DUXAP9, DYSF, ELN, ENO2, ENPP2, EPOR, EPS8L1, ERAP2,
ERFE, F2R, F2RL2, FAM43A, FANK1, FAT1, FGF7, FGF7P6, FMN1, FMO3, FOS, FOSB, FOXL2, FRY, FST, G0S2, GAL, GALNT15, GBP5, GEM, GGT5, GMPR, GPM6B, GPT, GPX7,
GREM2, GSAP, GSC, GSTM1, GSTM3, GUCY1B1, H1-0, H1-3, HAS2, HCLS1, HCST, HES1, HES4, HES5, HEY1, HEYL, HSPA2, HSPB3, HSPBAP1, HTRA3, ID4, IER3, IFI27, IFI44, IFIT3,
IFITM1, IL1B, IL6, INSR, INSYN1, IRAK3, IRX2, IRX5, ISG15, ISG20, ITGA1, ITPKA, JAG1, KCNG1, KCNN4, KITLG, KLHDC7B, KRT7, KRTAP1-5, KRTAP5-8, LAMB3, LAMP3, LDB3, LIMS3, LINC01341,
LOC100287221, LOC100289058, LOC100506191, LOXL3, LRRC39, LRRC75A, LURAP1, LY96, LZTS1, MAB21L2, MALL, MAPK13, MDGA1, MEDAG, MEI1, METRNL, MFAP2, MGST2, MIR17HG, MKX, MMP1, MMP14, MOCOS, MRM1, MSX2P1,
MTSS1, MX1, MX2, MYH2, MYO18B, NCEH1, NDN, NEFH, NEFM, NEURL1B, NFATC1, NFKBIZ, NGEF, NIBAN1, NID2, NMRAL2P, NR0B1, NR1D1, NR4A1, NR4A2, NRXN3, NT5E, NTM, NUDT9P1, OAS1,
OAS2, OASL, OLFM2, OLFML2A, P4HA3, PAG1, PAX3, PDGFA, PECAM1, PHF11, PIR, PLA2G4A, PLCB3, PLPPR4, PLSCR1, PODN, POPDC3, PPP1R12B, PPP1R14A, PPP1R14C, PPP1R15A, PRPH2, PRRX1, PSMB9, PSORS1C1,
PTGS1, PTPRB, PTPRE, PTPRH, PTX3, QNG1, RAET1E-AS1, RANBP17, RASL11A, RDH5, REEP4, RGS16, RGS2, RGS7, RGS9, RIPK4, RNF152, ROBO4, RPA4, RPGR, RPS4Y1, RPS4Y2, RSPO3, RTL3, RUNX1-IT1,
SALL4, SAMD10, SAMD3, SEC14L1, SEL1L3, SEMA6B, SENCR, SFRP2, SH3TC1, SHC2, SHROOM3, SLC17A9, SLC22A15, SLC38A5, SLC44A3, SLC45A3, SLC8A1, SLMAP, SMAD3, SNHG5, SOCS2, SORBS1, SPESP1, SPINK1, SPRY4,
SPSB4, ST8SIA1, STAC2, STAMBPL1, STK38L, STON1-GTF2A1L, STRA13, SUSD3, SYNPO2L, SYTL4, TACSTD2, TAFA5, TANGO2, TBC1D8, TBX15, TCIM, TFPI2, TGIF1, THBD, THEMIS2, TMEM178B, TMEM200A, TMEM89, TNFAIP6, TNFRSF19,
TOX2, TPD52, TRANK1, TRIB2, TRIM21, TRPC6, TRPV2, TTTY15, TYMP, UBL4B, UCN, UPB1, UPP1, USP18, USP32P2, USP41P, USP9Y, VCAN, VHRT, WFDC1, ZBTB1, ZDBF2, ZFAND2A, ZNF469, ZNF780B

Set: autism spectrum disorder DOID-0060041 human GSE63524 sample 1035
Study: GSE63524
